# Quiescence Restricting Polymerase Elongation GSE112550 1

Organism: Mus musculus
Source: Enrichr library RNAseq Automatic GEO Signatures Mouse
Set type: genes differentially expressed between conditions of a GEO RNA-seq study

Up-regulated or higher (250):
Abitram, Ablim1, Acap3, Acot11, Adgrg1, Adgrg3, Ahdc1, Aldh2, Anapc11, Anxa4, Arhgap9, Arhgef3, As3mt, Asb13, Atp2a3, Atpaf1, Bahcc1, Bdh2, Bend4, Bex6, Bfsp2, Bicdl1, Bin1, Btla, Cacnb1,
Capn2, Carmil2, Ccdc166, Ccm2l, Ccnd2, Cd180, Cd33, Cd34, Cd37, Cd72, Cd96, Cdc42se2, Cdkn2c, Chd3, Clcf1, Clcn4, Clic5, Cnn3, Coro1c, Coro2a, Cox7a2l, Csf3r, Csrp1, Cst7, Ctla2a,
Ctla2b, Cul9, Cxxc5, Dach1, Dalrd3, Dapp1, Dele1, Dmwd, Dnajc6, Dnph1, Dntt, Dok2, Dtx3, Dvl1, Ebi3, Egln1, Emcn, Emp1, Epb41l1, Fam117a, Fam78a, Fkbp5, Fmnl1, Fmnl3, Fnbp1,
Gabbr1, Gas6, Gbe1, Glod4, Gm14288, Gm15387, Gm20605, Gm20775, Gm21092, Gm2830, Gm28437, Gm45234, Gm5111, Gm6863, Gm8797, H2-Ob, H2-Q6, Haghl, Hcls1, Hmgn2, Hnf4a, Ifitm2, Igfbp4, Ighg1, Ighg2b,
Ighg2c, Ighv11-2, Ighv5-9-1, Igkv14-126, Igkv15-103, Igkv17-127, Il17re, Il4ra, Itga2b, Itgal, Jak3, Klk8, Laptm4a, Lat, Lax1, Lck, Lipo3, Llgl1, Lrp1, Lsm7, Ltbp3, Ly6a, Macf1, Map3k10, Map3k5,
Mccc2, Mgst2, Mllt6, Mn1, Mpl, Mr1, Mtrr, Mtss1, Muc13, Mycn, Myh9, Myl10, Myl12a, Myo7a, Napsa, Nav1, Ncf1, Ndrg1, Ndrg3, Nfatc1, Nfatc2, Nfix, Nhsl3, Nkx2-3, Nlrc3,
Nlrp10, Npl, Nrarp, Nrgn, Nt5c3b, P2rx1, P2ry14, Pard6g, Pcgf2, Pde2a, Pdgfrb, Pdzd11, Pear1, Pglyrp2, Phkg2, Pimreg, Pip5k1c, Plcg1, Plec, Plek, Plxnb2, Ppdpf, Ppp1r3b, Prkd2, Prr36,
Ptgr3, Ptk7, Pura, Tns1, Pygb, Rad51ap1, Rara, Rasal3, Rbm15b, Rcsd1, Rgs3, Rgs7bp, Rhoh, Ripor2, Rnf150, RP23-92D22.3, Rps12-ps9, Rps7, Sall2, Sbf1, Sema3d, Septin1, Serpinf1, Serpini1, Setd2,
Sgsm1, Shisa5, Shisa8, Six5, Skap2, Sla2, Slc22a3, Snn, Socs2, Sptan1, St14, St3gal2, Stat4, Sv2a, Synrg, Sytl4, Tbc1d10c, Tbxa2r, Tcf19, Tet1, Thsd1, Tie1, Tle2, Tmem40, Tnfsf14,
Tox, Trim37, Trp53bp1, Tspan6, Tuba1a, Tulp4, Txnip, Usp11, Vps37b, Wbp1, Xlr4b, Zfp142, Zfp251, Zfp36l2, Zfp456, Zfp57, Zfp579, Zfp629, Zfp664, Zfp773, Zhx3, Zik1, Znrf3, Zscan18, Zscan29

Down-regulated or lower (250):
Abcb4, AC152063.15, Add2, Adgre5, Agps, Aldh1a1, Als2, Ampd3, Ank1, Ap3s1, Apoe, Aqp1, Arap3, Asns, Atp13a3, Atp1b2, B3gnt7, B4galt6, BC067074, Bex4, Blvrb, C920009B18Rik, Ca1, Ca2, Cadps2,
Calr, Camk2b, Casp3, Ccl6, Ccnb1, Ccnl1, Ccr2, Cd68, Cd74, Cdh23, Cdk1, Ces2g, Cfh, Chd7, Ciita, Cited2, Cldn5, Clec10a, Clec12a, Clec9a, Clstn3, Coxfa4, Cpa3, Cpox, Ctsg,
Ctsh, Cx3cr1, Ddx5, Deptor, Dio2, Dlg3, Dnajb14, Dnhd1, Dpp4, Dstn, Dtx4, Ecm1, Elane, Emilin2, Epdr1, Ermap, Etf1, F13a1, Farsa, Fcgr2b, Fcgr3, Fkbp9, Fmnl2, Fstl1, Ftsj3,
Fut8, Fzd7, Galnt7, Gata1, Gata3, Gdf3, Gem, Glul, Cycs, Gm10146, Gm10288, Gm10359, Gm12671, Gm13461, GM20390, Gm21596, Gm2a, Gm4204, Gm42927, Gng12, Golm1, Gpc1, Gpc3, Gria3, Gzmb,
H2-Aa, H2-Eb1, H2-T24, Hba-a1, Hbb-bs, Hbb-bt, Heg1, Hexa, Hlcs, Hnrnpa1, Hnrnpu, Hsp90aa1, Hsp90ab1, Hspa1b, Hspa9, Ifi205, Ifi44, Ifi44l, Ifngr1, Igf2r, Ighv10-3, Igkv10-94, Igsf6, Ikzf2, Inafm1,
Irf8, Isyna1, Itpripl2, Jag2, Kel, Kif20a, Kit, Klf1, Klf4, Kmt5a, Ldhb, Lgals3, Lin28b, Lmna, Ly6c2, Ly6e, Man1b1, Mfsd2b, Mns1, Mpeg1, Mpo, Ms4a3, Ms4a4c, Ms4a6c, mt-Atp8,
mt-Cytb, mt-Nd1, mt-Nd2, mt-Nd4, Mt1, Mt2, Mtus1, Myh10, Myo1d, Nars1, Nbea, Nceh1, Ndrg2, Neu1, Nomo1, Nop2, Npm1, Nrk, Nup210l, Olfm1, Pabpc1, Pcp4l1, Pde1b, Pgam1-ps2, Phf14,
Pik3r2, Pklr, Plbd1, Podxl, Ppan, Ppp2r1b, Prdm16, Prxl2a, Psma3, Ptbp3, Ptpdc1, Rbms1, Rfk, Rhag, Ric8a, Rlim, Rnase6, RP23-281F13.1, Rpl10a-ps1, Rpl13a, Rpl14-ps1, Rps12l1, Rps6-ps4, Samsn1, Scin,
Sec24d, Sell, Sfpq, Sh3bgrl3, Sipa1l1, Slc14a1, Slc16a6, Gda, Slc6a13, Slc6a15, Smagp, Snx5, Sox6, Spef1, Sphk1, Spire1, Sptb, St8sia6, Stard10, Stat5a, Stom, Taf1d, Tbc1d2b, Tceal8, Tek,
Tent5a, Tfrc, Tgfbr3, Tifab, Tjp1, Tlcd4, Tln2, Tmem71, Tnfaip2, Tnk2, Tom1l1, Trgc1, Tspo2, Tspoap1, Ttll3, Tubb2a, Vamp8, Wdr12, Xpc, Xylt1, Zfas1, Zfp1009, Zfp979, Zfp984, Zfp992

Study: GSE112550
